Gene set: MCF7 MOMELOTINIB 10UM 24H
Species: Homo sapiens
Database: Enrichr library Sciplex Drug Perturbation Signatures 2025
Set type: genes differentially expressed after treatment with a drug or compound
Resource: https://jaspar.elixir.no/

Up-regulated or higher (499):
ALCAM, TNRC6A, PUM2, CUEDC1, PAN3, SYTL2, NUFIP2, PPHLN1, UBE2N, ARIH2, SLC30A5, JUP, CDYL, STK40, TOM1L1, CERS2, GSPT1, TASP1, ATP6V1G1, RNF19A, NFKB1, GOLGB1, OLA1, SLC3A2, CFAP161,
NFX1, CPEB2, ASH1L, NAV1, SETD1B, DPM1, MPP7, ATP2A3, ANKRD17, VMP1, POLR2A, RBBP6, ACTR2, GDF15, CAPN8, USP32, USP15, TAF1, USP43, ERRFI1, TEX14, NPEPPS, CEMIP2, IER3, MDM2,
AEBP2, BAG1, NUMB, PDCD4, DPP8, GCH1, BAIAP2L1, TSPAN12, GOLGA2, SLC7A11, RAB10, HECTD1, BCAS1, KATNIP, PTPRE, HM13, HIF1A, UGCG, HSPA4, MIDEAS, JMJD1C, TMED3, NEDD9, NUP153, RPL37A,
ZBTB10, HECTD4, ETFA, RUNX1, CLDN4, P4HB, HDGFL3, ZNF609, FARP2, XBP1, FOXJ3, TRIM33, SETD5, DSTN, H2AC6, ECD, MTHFD1L, DARS1, PNKD, SLC25A2, TFF3, SDC4, ZHX3, NPR2, IRS2,
RPS6KA2, ITM2C, RPL37, ITPKC, FNDC3A, SRGAP1, CPE, WDR89, HERC4, MCTP1, RHPN2, SLC26A2, TAC4, ZFR, RPL30, MYO5C, NECTIN2, ARFGEF2, RPL15, CDK13, MAP7, NDFIP1, CD81, YWHAG, CATSPERB,
TECPR2, GIT2, FKBP15, ZHX2, APTX, ABCC3, ARRB1, MRRF, TSC22D2, PAWR, ZC3H13, ZNF516, SLC43A2, VCL, RPL39, NLK, AQP3, ERCC1, MAP3K8, ARFGEF1, UGDH, WWP1, SFTPA2, ATP6V1A, FOXA1,
EMC3, LNPEP, AQR, LARP4, ASCC1, MAPKAP1, TTC6, FUT8, EZR, IQCN, TIAM2, DDX56, H2BC5, CST3, NOP58, LCOR, RPS5, IBTK, JAK1, ARHGAP12, TMEM120B, MTG2, BCAS2, KDM5B, RPL32,
UBE2H, ATP2B4, MAPK9, INTS2, PRKAR1A, DCAF7, GPR157, PPM1D, GPATCH2L, TOR1AIP1, RAP1B, MXD4, XPO5, VDAC2, EPB41L5, TUFT1, ESR1, TBC1D9B, NUP107, DOP1B, ABAT, SND1, NR3C1, NRAS, SPTAN1,
GLYR1, CCDC125, EPB41L1, HELZ, ATXN2, MARCHF5, ITGB5, FAM133B, MED12, DCDC2, DGKE, TRPM7, SNX1, TM9SF4, STC2, MED13L, TMEM248, PEDS1, CTSD, KMT2C, TBC1D9, TRA2A, FBXO28, VIRMA, ICA1,
PPP2R2A, SPATS2L, USP3, SENP5, USP36, RASEF, RNF149, USP34, DNAJC5, KLF6, TOX4, FNBP4, PNPLA8, TOP1, FAF2, FAM120B, TRPC4AP, ELP2, CCAR1, ARMH4, TIMP3, WDR43, NAA15, NUCB2, SLC19A2,
EIF2AK3, TATDN1, PDXDC1, MDGA2, SLC37A1, ZMYM5, ITGA2, SEC61A1, DTNA, CLPTM1, LONRF2, ELF3, HNRNPC, IER5L, MXD1, DDX39B, SMURF2, RAB1A, UBE2G2, CBFA2T3, ZKSCAN1, ACTN4, RHOBTB3, MYH9, ZNF217,
UBR4, RABEP1, ATP1B1, ACBD3, SYT10, UBXN2A, DLG5, EEIG2, FAM107B, SLC41A2, CYB561, EIF3A, TBC1D5, ARPC2, MRPS18B, PCNX4, DNAJC16, SPOPL, SEPTIN9, ZBTB1, RAB11FIP1, SRPK2, DDX42, CDR2, CSDE1,
MACO1, CLASRP, EHMT1, SVIL, THOC2, N4BP2L2, CANX, RPN2, SLC39A6, USP8, TAF7, RRP12, PTK2, DSCAM, WIPF1, RPL12, GTPBP4, KCNK6, RNF216, TP53, OSGIN2, MGAT4A, SETDB1, FLNA, CHD7,
CNOT2, PHC3, ARHGAP5, UBE2I, BRD4, PRPF38B, UBR5, PER2, MB21D2, TMBIM6, GANAB, VASP, ENSA, ZNF292, CD59, FZR1, TAOK3, RBM39, SLC25A33, ZFHX3, ANKUB1, RIOK3, IREB2, SUPT6H, KPNA6,
GRB2, RAB2A, NFAT5, RAB22A, ERN1, FRS2, MYO1E, COP1, AFF4, PSD3, TLK2, PTTG1IP, TFF1, RPL18, AGO3, COX6C, ZFAND3, MGRN1, RAPH1, TOB1, GATAD2B, FLOT1, MREG, NDUFS1, ST3GAL1,
VGLL4, UIMC1, FAM193A, RPS6KB1, MLPH, BSG, RHOA, APPBP2, PNISR, REEP3, GPRC5A, SLC20A2, RC3H1, VSIG10, POLR1A, XRN1, TNRC18, GALNT15, ZZEF1, TMEM87A, LARP4B, ACSL3, DUSP16, SLC13A3, IFI6,
HS6ST1, LRCH1, FAU, TAF15, ERBB3, MCCC2, SLC7A2, WWP2, SQSTM1, SHTN1, BZW2, CTBP2, EGLN3, SPAG9, PPP1R2, SH3BP5, FLVCR2, TMED10, PDE8A, RRAS2, MBD5, CLTC, MAPK6, MARCHF6, AGAP1,
BIRC6, ARSG, FAM222B, PSME4, XIAP, UBQLN1, BAZ2A, PIK3C2A, CCDC47, PKM, MLXIP, CTSB, BRD2, ZBTB11, RGS17, CACNB2, SMAD3, SGPP1, PRKCH, ATF7IP2, URB1, CLIP1, ACYP2, CLU, SEPTIN6,
BRWD1, MPZL3, TFRC, PTPN12, RBM14-RBM4, OTUD7B, B4GALT1, POLG2, ZNF148, RBM25, TRIM66, SLC7A5, TRIM37, TRIM56, IGF1R, EPCAM, CDYL2, LPP, PRR14L, SSR4, TASOR2, H4C8, RET, ATOSA, UBE3C,
RSBN1, NBPF1, KHDC4, RDX, MAU2, RAD23B, TUBD1, SEM1, SPINT1, YWHAZ, RMND5B, ARIH1, NRP1, CSTPP1, BUD23, EXOC1, LSG1, ELAPOR1, NQO1, RARS1, SIAH2, RPLP0, LITAF, LPGAT1

Down-regulated or lower (499):
ABCA12, ABCC5, ABLIM2, ACTG1, ADAMTS19, ADCY1, ADCY9, ADGRG6, ADGRV1, AGR2, AHNAK, AK1, ALMS1, ANAPC5, ANK3, ANLN, ANP32A, AP2M1, AP2S1, APBB2, APRT, ARHGAP24, ARL15, ARL6IP1, ASPM,
ASXL2, ATAD2, ATF5, ATP5F1B, ATP9A, ATXN1, ATXN7L1, AUTS2, BCAS3, BICDL1, BMP7, BMPR1A, BMPR2, BPTF, BRCA1, BRCA2, BRI3BP, BRIP1, CACNG4, CADM1, CADPS2, CALCR, CALM2, CALR, CAMK2G,
CASK, CASP8AP2, CBX3, CBX5, CCDC170, CCNI, CCSER1, CD24, CDC25B, CDCA4, CDK19, CDK5RAP2, CDKAL1, CDV3, CELSR1, CENPE, CENPF, CENPP, CEP128, CEP83, CERS6, CFDP1, CHD4, CHLSN, CLDN3,
CLDN7, CLIC3, CLSTN2, CMSS1, CNKSR3, CNNM2, COBLL1, COL18A1, COL4A5, COL5A1, COX4I1, CPA6, CPNE3, CRYBG1, CTNND2, CUX1, CXXC5, DDHD1, DEGS2, DHTKD1, DHX9, DIAPH1, DIAPH2, DIAPH3, DIP2B,
DNAJC1, DNMBP, DOCK1, DSPP, DTNB, ECE1, ECHS1, EEF2, EHBP1, EIF1, EIF2AK2, EIF4G1, EMP2, ENO1, ENOSF1, EPHA4, EPHA6, EPS15, ERBB4, ESYT1, EVL, EXOC4, EXT1, EZH2, FAM168A,
FANCA, FANCC, FANCI, FASN, FBXL20, FCHSD2, FDPS, FGD4, FGF12, FLNB, FOXN3, FOXP1, FOXRED2, FREM2, FRMD5, FRYL, FTH1, FTSJ3, FUS, GABPB2, GALNT10, GALNT3, GALNT6, GAPDH, GAREM1,
GATA3, GFRA1, GLI3, GLRA3, GMPS, GNA12, GNA14, GNAQ, GNGT1, GPC6, GPR137, GPR137C, GREB1, GRHL2, GRINA, GSE1, GTF2I, GTF2IRD1, H1-10, H2AX, H2AZ1, H3-3B, H4C3, HACD3, HCFC1,
HDGF, HDLBP, HEATR6, HECW2, HIP1, HLA-E, HMCN1, HMGB1, HNRNPA2B1, HNRNPD, HNRNPU, HS3ST3A1, HS6ST3, HSP90AA1, HSP90AB1, HSPA8, HSPB1, HUWE1, IDH2, IGFBP5, INPP4B, INTS6L, IRS1, ISG15, ITGB4,
ITPRID2, JARID2, KANSL1L, KAT6B, KAZN, KDM6A, KIAA1958, KIDINS220, KIF11, KIF13A, KIF14, KLHDC10, KNTC1, KRABD5, KRT18, KRT19, KRT8, KTN1, KYNU, LCORL, LDLRAD3, LIN52, LMBR1, LMNB1, LMX1B,
LOC112694756, LRP1B, LTBP1, LYPD6, MACROD2, MAGI3, MALRD1, MAN2C1, MAP3K1, MAP3K20, MAP4, MAST4, MAZ, MCM4, MCU, MED12L, MELK, METTL26, MGMT, MICU1, MKI67, MLLT3, MPP2, MRFAP1, MROH1,
MRPL13, MTCL2, MTSS1, MUC1, MUSK, MYB, MYBL1, MYBL2, MYCBP2, MYL6, MYO9A, NACA, NACC1, NALF1, NASP, NBEA, NCAM2, NCAPG2, NCKAP5, NCOA2, NCOA3, NEBL, NECAB1, NEDD4, NEO1,
NFIB, NHERF1, NHP2, NHSL1, NPAS3, NR2F2, NRCAM, NRG3, NRIP1, NSD2, NTN1, NUCKS1, NUP160, OSBPL10, OSBPL8, PABPC1, PACS1, PALLD, PARD3, PARD3B, PARD6B, PBX3, PCBD2, PCBP3, PCDH7,
PCED1B, PCLO, PCNT, PCSK6, PDIA6, PDSS2, PDXK, PDZRN3, PEAK1, PHACTR4, PHB2, PHTF1, PIK3CB, PITPNC1, PKP4, PLCB1, PLCB4, PLEKHA5, PLEKHA6, PLXDC2, PLXNA4, PMEPA1, POGZ, POLA1, POLE,
POLE2, POLR2L, POTEF, POU2F1, PPDPF, PPM1E, PPM1G, PPM1L, PPP1CA, PPP1R13B, PPP3CA, PRC1, PREX1, PRIM2, PRKCE, PRKDC, PRLR, PRR11, PSMA7, PSMD14, PSME1, PTBP1, PTBP3, PTMA, PTMS,
PTPRA, PTPRG, PTPRK, PURB, RAB31, RAB33B, RABGAP1L, RABL6, RAD21, RAD51B, RALGAPA1, RANBP17, RASAL2, RBL1, RBPMS, RERE, REST, REV3L, RGS3, RILPL1, RMND1, RNASE3, RNF24, ROBO1, RPL3,
RPL31, RPL36A, RPL7A, RPL8, RPRD2, RPS14, RPS17, RPS2, RPS6, RPS6KA5, RPS8, RPS9, RSF1, RTN3, SACK1B, SAMD11, SASH1, SCAI, SCD, SCD5, SCUBE2, SDK1, SEMA3C, SET, SFXN2,
SGSM2, SHANK2, SHISA9, SHROOM2, SIDT1, SIPA1L1, SIPA1L3, SKA2, SKAP2, SLC1A5, SLC24A3, SLC25A1, SLC25A21, SLC25A29, SLC38A1, SLC39A11, SLC4A10, SLC6A14, SLCO3A1, SLF1, SLX4IP, SMARCC2, SMC4, SMCHD1, SMYD3,
SNRPB, SNX29, SPATS2, SPIDR, SRGAP2, ST6GALNAC2, ST8SIA4, STK39, STMN1, STRBP, STX8, SUCO, SULF2, SYCP2, SYNE2, SYNJ2, TAF3, TANC2, TCF7L2, TENM3, TET2, TGOLN2, THADA, THRB, THSD4,
TIAM1, TJP1, TKT, TLN2, TM7SF2, TMEM150C, TMEM164, TMEM178B, TMEM64, TMPO, TMPRSS4, TMSB4X, TNPO3, TOM1L2, TOP2A, TPI1, TPR, TPT1, TPX2, TRERF1, TRPS1, TSC22D1, TSTD1, TTC28, TTC7A,
TTLL10, TUBA1B, TUBB4B, TULP4, UBB, UBE4B, UBXN7, UTRN, VAV2, VAV3, VPS13B, WDPCP, WWOX, XRCC5, YWHAE, YY1, ZFP36L2, ZFP64, ZFYVE16, ZMYND8, ZNF804B, ZNRF1, ZNRF3, ZSWIM5
